Gene set: CPC004 HA1E 24H-cycloheximide-10.0
Species: Homo sapiens
Database: Enrichr library LINCS L1000 Chem Pert
Set type: genes differentially expressed after treatment with a drug or compound
Resource: https://clue.io/

Up-regulated or higher (137):
NCOA3 KCNJ12 ARHGAP35 DPT ARHGEF2 GART OXSR1 AP1S2 FOLH1 IMPG1 MGRN1 ACOX1 FUT6 GRM8 UBE2C CNOT4 COBL CCND2 NPM1 ANKRA2 B4GALNT1 APOF PRDM2 EN1 TAF1A
ZNF862 ZNF813 ALDH1B1 COLQ RPS6KA1 COMMD4 NALF2 CA4 IL16 PPIA TFPI CASP6 HDAC6 GLRA2 GOLGB1 ATF5 PAK1 PTMA NUDT21 HOXD3 AMPH ARHGAP33 TMEM50A HTR2C PLXNB2
APOE ATXN7L1 ATXN2L NUBP2 TCP10L3 APLNR UBQLN2 CIAO3 LOX AP2S1 NRP1 NR4A2 RASA1 GGTLC1 DHCR7 KLHL35 CSRP2 ASGR2 FXYD3 AHCYL2 ALDH3A1 NR1H2 PTPRF ITCH HCG4B
DOK3 TRAM2 KCND3 KRT16 HTR3A CLTB DDX28 APOA1 GYS1 DNAAF2 ACTL7A ANO10 CHST3 ENPP1 INHBE INVS USP29 AMDHD2 DSN1 KCNK15 RAB13 DNASE1L2 DYRK2 WFDC8 EED
LAMA3 CASP1 WASHC3 KAZALD1 ZNF821 APOOL ZNF83 RASGRP2 P4HA2 CDK13 CSTF2T GP9 ADAMTS7 BCAR3 EIF4EBP1 RAD50 ZNF814 ARG2 KAT8 ZNF816 HUNK CALU HDAC2 ODR4 CD58
CDC14B FST APOC1 GSTM1 FRY PDE4DIP BGN GSAP UBE2A AOX1 HUS1 DTNB

Down-regulated or lower (204):
KRT10, BCL7B, DNAH3, DYNC2LI1, PSMB10, SLC5A6, AKIRIN2-AS1, BATF, COL19A1, EZR, GAPDH, BICD2, ACO2, CHD3, SSBP2, FDFT1, APPBP2, TOP2A, ID3, PTGES, HSPH1, NUP133, DLGAP1, PSMD9, CTR9,
CD28, FOXO4, ARID5B, SUGCT, ADH5, NUP62, ZDHHC6, COL8A1, ALDH8A1, DSP, ABCB6, EPS15L1, ACAA2, NAXD, CBFA2T2, PCNX4, GNS, JMJD7, CRAT, BUB1, CCL5, ATP2B4, ACOX3, BLCAP, PROM1,
THBS2, ARHGAP11A, POP4, NR3C1, RRP8, ZNF586, APEX1, FAIM, PCLAF, CFAP410, BRD4, NOLC1, DBP, EPHB3, FIS1, TRIM2, NET1, MELK, H2BC8, CIZ1, ALPK3, SNCA, FLAD1, HCN2, ME2,
ARHGDIA, CLTA, LINC03124, AMOT, AP3D1, FOXI1, RAP1GAP, GSDME, GET1, CENPC, DBR1, EPAS1, ABCA2, RECK, FGFR4, HHEX, CCL11, KIFBP, NUS1P3, HFE, BIRC2, XK, EHMT1, DCK, ELK4,
AKAP10, TRMT5, PRR5, GOLGA1, DTX2, RAB11B, TMEM109, GGA1, DOCK5, PTGER4, EDN2, CTBS, CCDC25, FKBP1A, GRN, CCL8, COL6A1, XBP1, CEACAM5, RAB3GAP1, FAXDC2, CHRDL1, G3BP1, RADX, THAP11,
CALM1, GRM1, BCLAF1, EPS8L1, BCAS3, ETV2, ARHGEF16, AKR1C3, MAPKAPK2, CDC14A, ADCY2, APBB2, CYP2A6, ZNF10, PLEKHH3, ZNF132, SPDL1, ANXA11, CRY2, DEXI, HTRA1, EML3, GPATCH8, KNG1, FAM135A,
COPB2, ASB8, ATF7IP, QTMAN, ERG, GNAI3, GTF2H3, ID4, CRYBB1, ALDH18A1, DHDDS, DRAM1, EGOT, BCL10, CORT, PAK6, CDC20, GNB5, CYP1A1, TSPAN3, CIAPIN1, EIF1AX, EIF3M, ATP8A1, CHRNA3,
STIMATE, CPSF1, CRTC3, CDH10, CA12, CLDN7, DBT, TP53BP1, CTSD, KIT, ANGEL1, DNAJC4, NOTCH1, PLS1, CEACAM6, DOCK6, DTX3, RMI1, DHRS2, GADD45B, CORO2B, COPZ2, DST, ERAL1, ANGEL2,
CRADD, COTL1, IFNW1, AAGAB
